# CXCR2 knockdown 96h HT29

Organism: Homo sapiens
Source: Enrichr library L1000 Kinase and GPCR Perturbations
Set type: genes differentially expressed after knockdown, knockout, mutation or overexpression of the named gene
Resource: https://clue.io/

Up-regulated or higher (300):
AAK1, AANAT, ABAT, ABCC5, ABCG5, ACADS, ACE2, ACOX2, ALG12, ALG3, AMPD2, ANGEL1, AOAH, APBB3, AQP8, ARF6, ARHGAP15, ARHGAP24, ART4, ATF7, ATG10, ATG3, ATP6V1D, ATP6V1G2, ATR,
BAZ2B, BEST2, BIN3-IT1, BLVRB, BRF1, BZW2, C22orf46P, C2orf72, C9orf40, CALML5, CASP1, CBR3, CCDC7, CCNH, CCPG1, CCZ1, CD209, CDC50A, CDK20, CDK4, CDKL2, CDX1, CEACAM5, CEACAM7, CEP104,
CEP162, CEP43, CFTR, CHCHD7, CHMP6, CHP2, CINP, CLCA4, CLCN2, CLEC1A, CLP1, CLXN, CNDP2, CNOT9, COL11A2, COL2A1, CORO1B, CPQ, CRTC3, CSNK2A1, DDO, DENND6B, DIRAS2, DKFZP434A062, DMWD,
DNAH6, DNAI1, DNAJB2, DNAJC16, DNPEP, DTNB, DTX2P1-UPK3BP1-PMS2P11, DUSP9, E2F2, EBNA1BP2, EFCAB6, EFHC2, EIF1, EIF1AX, EIF3H, EIF3M, ELK1, ERAP1, ESR2, FASTKD4, FBRS, FBXL7, FIP1L1, FLJ11710, FOXN1,
FRMD8, FSTL4, GATA1, GMPR2, GNG10, GOLGA8B, GPR173, GPR25, GPR27, GRAMD1C, GREB1L, GRK1, GTF2H2B, H1-2, H2BC13, HCG26, HEMK2, HEPH, HERC3, HEYL, HHAT, HLA-DRB6, HLF, HNRNPC, HOXC5,
HRH2, HSPA8, HSPBAP1, HTRA1, IBSP, IDE, IFNA10, IFT122, IGHG1, IGHM, IKZF1, IL10RB, IL21, IL22, IRF1, KATNB1, KCNIP1, KCTD17, KLF12, KLHL28, LAMTOR5, LRRC37A4P, LSM6, LY96, LZTR1,
MAD2L1BP, MAGEC3, MAP2K5, MAPK4, MAS1, MAST3, MCAT, MCHR1, MIA2, MINK1, MKKS, MLN, MOCS3, MRGBP, MTFR1, MTMR3, MUC8, MVP, MYC, MYH7B, NACA, NAT2, NDE1, NEUROD6, NHEJ1,
NPY1R, NR6A1, NT5M, NUDC, NUP160, NXPE4, OR7C1, OSBP2, P2RY4, PARL, PAX7, PCDHB3, PCDHGA9, PCNX2, PDCD1, PDE6D, PDE7B, PDHX, PECAM1, PES1, PHF20L1, PHYHIP, PIGK, PIGQ, PKIG,
PKLR, PLCH1, PLD2, PNLIP, PNMT, POMP, PPARA, PPFIA2, PPME1, PRDM1, PRDM2, PRKCE, PROP1, PSMB1, PSMB10, PSMB9, PTPN9, PTPRU, RAB40AL, RALGPS1, RAN, RBCK1, RER1, RGR, RHO,
RIC8B, RIPK1, RIPOR2, RNF123, RNF208, RNGTT, RPAP3, RPL36, RPS19, RPS2, RRP8, RWDD2B, SALL1, SEC14L1, SECTM1, SEMA4F, SEMA4G, SERINC3, SERPINA4, SERPINA5, SERPINE1, SIRT4, SLC2A9, SLC35A1, SLC35A2,
SLC48A1, SLC4A5, SMIM7, SMYD2, SNAP23, SNX29P2, SP110, SRGAP3, SSTR4, SSX3, SUCLG1, SULT1B1, TAF1, TAOK3, TBX10, TESK2, TESMIN, TEX28, TMEM143, TMX2, TPT1, TRIP12, TRPC2, TRPM6, TSPAN14,
TTLL5, TUB, TXNL4B, U2AF2, UBQLN2, UNC93A, UQCR11, USP6, VIL1, WASF3, WASHC3, WASHC4, WDR74, WNT6, WWP2, YIPF3, ZBTB18, ZBTB20, ZC2HC1C, ZCCHC2, ZFYVE9, ZKSCAN4, ZNF446, ZNF460, ZSCAN32

Down-regulated or lower (300):
AASS, ABCA6, ABCB4, ABCC8, ABHD14A, ACIN1, ACTA1, ACTN3, ACTR1B, ADRB3, AKAP6, AKIRIN1, ALDH1L1, AMACR, ANKRD2, ANKRD26, ANKRD53, ANP32A, ANP32E, ANXA9, APH1A, APOBEC3C, ARL1, ARMCX3, ASF1B,
ASH1L, ATP2C1, ATP6V0E1, ATP7A, B3GAT1, B4GALT7, BAG6, BAGE, BAIAP3, BANF1, BCKDHA, BFSP1, BMP8B, BNC2, BOP1, BRCA2, BTBD7, C11orf58, C12orf43, CAB39L, CABP1, CACNA1H, CADM3, CAND2, CAP1,
CAV3, CAVIN1, CCT8, CD7, CDC16, CDC20, CDX4, CENPM, CEP41, CHIA, CHRNA4, CLN8, CMA1, CNN2, COL16A1, CPLANE1, CRCT1, CRYBB2, CSDC2, CSF1, CSRP1, CSTF2, CT55, CUTA, DAZAP1,
DCAF1, DDA1, DDR1, DDX1, DGKE, DLX4, DMPK, DNMT3L, DPYSL2, DRD4, DRICH1, DSC3, DUSP3, DZANK1, EBAG9, EDN2, EFCC1, EFNA5, EGR1, EIF4EBP1, EIF5A2, ENO3, ENPP4, EPN3, ERBB2,
ERCC6L, EXOC6B, FAABTP, FAM182B, FDPS, FGFBP1, FMO6P, FOXB1, FOXD3, FOXL2, FYCO1, GABARAPL3, GJB3, GLRA1, GLT8D2, GNAI1, GPBP1L1, GPR31, GPRASP3, GRIP1, GRM8, GTF2A2, GZMM, H3-4, H4C6,
HACD1, HES2, HMCES, HNRNPA0, HNRNPD, HNRNPK, HOXB8, HOXD12, HSD17B14, IFNA2, IGF2R, IL21R, ITGAE, ITGB5, KCTD2, KIAA0087, KIN, KRT37, LAP3, LARP4B, LGALS14, LILRP2, LIMK1, LINC01711, LMCD1,
LOC100507164, LRIT1, LRRC40, LSM12, MAG, MAGIX, MAGT1, MANBA, MAP1LC3C, MAP2K2, MAPK13, MCUR1, METTL18, MIP, MRS2, MSC, MSI1, MUSK, MYH15, NAGLU, NAPA, NCK2, NDUFS8, NFIB, NGB,
NMRK2, NMT2, NMUR1, NPTXR, NPY2R, NRXN1, NSL1, NSMAF, NTN1, NUP107, NXPE3, OR7E19P, OTOR, OTUD7B, OVGP1, P2RY1, PADI4, PCDH1, PCDHA10, PCDHA5, PEX10, PHF20, PITX2, PNISR, PNPLA3,
POM121L2, POM121L9P, POU5F1P4, PPARD, PPFIA4, PPP1R12B, PPP1R2C, PPP2R5D, PPP6C, PRORP, PRSS53, PVR, QPCT, RASSF7, RB1, RBM4, RBM4B, RDH8, RECK, RHBDD3, RHOBTB1, RIC3, RIMS3, RIPK2, RNF216,
RNH1, RPL37, RPL6, RPP38, RUNX1T1, RXFP3, SCAF11, SCIN, SCN2B, SCNN1B, SCNN1D, SCRT1, SEMA3B, SENP5, SERPINB13, SETD1A, SFPQ, SHISAL1, SIRT3, SLC25A11, SLC25A22, SLC25A42, SLC6A15, SMR3A, SOCS3,
SORL1, SPOUT1, SRRT, SRSF5, SULT2A1, TACR1, TAF10, TAGLN2, TBC1D29P, TCEA1, TCEAL4, TCP11, TEF, TES, TGM1, TIMM22, TMCO1, TMEM115, TMEM156, TMEM214, TMEM222, TMEM50A, TNFAIP2, TNFRSF10D, TNFRSF21,
TNNC1, TNNI3K, TOGARAM1, TOP1, TRAF3, TRMT61A, TRO, TRPM2, TUBGCP2, TUBGCP5, UBE2V2, UBOX5, ULK4, UTF1, WAPL, WBP4, WDR4, WDR70, ZFR2, ZMYM2, ZMYM5, ZNF202, ZNF280D, ZNF302, ZNF770
